Experiment: USF1 OE HUMAN GSE17300 CREEDSID GENE 2973 UP
Species: Homo sapiens
Database: ChEA3 benchmark signatures
Content: genes that go up after a single transcription factor is knocked out, knocked down or overexpressed (GEO study)

Genes (374):
ABCA17P, ABHD15, ABTB2, ACSL1, ACTRT3, ACYP2, ADGRB2, ADGRG6, ADORA2B, ADPRHL1, AGTR1, AIFM2, AK4, ALDOA, ANKRD13B, ANKRD37, ANKRD46, ANP32E, ANTXR2, ANXA4, APH1A, APOC1, APOE, AQP3, ARFGEF3,
ARG2, ARPC1B, ARRB1, ARRDC2, ASS1, ATF5, ATOSA, ATP6V0C, ATP8A1, BATF3, BEND3, BFSP1, BHLHE41, BIK, BIN1, BMP8B, BUD23, CABLES1, CABLES2, CALD1, CAMK2D, CAND2, CAPG, CARD8-AS1, CAVIN1,
CBR3, CCDC3, CCDC85B, CCNJ, CDH1, CDH3, CDK8, CERS6, CFD, CHDH, CHKA, CHST7, CITED1, CNKSR3, COL13A1, COL5A1, CORO2A, CPT1A, CRYL1, CRYM, CSPG5, CTNS, CTSA, CTSF, CUEDC1,
DAB2, DACT1, DHRS3, DKK3, DLK2, DLX1, DNAJB9, DRC8, DSC2, DYNC1LI2, EAF2, EFNA3, EIF4E3, ELL3, ELSPBP1, EPCAM, EPHA2, EPM2A, EPOR, ERFE, ETHE1, F11R, F12, FAS, FAXC,
FBXO31, FCRLB, FERMT1, FEZ1, FGF9, FKBP14, FOLR1, FOXF1, GAB2, GABBR2, GADD45B, GAL, GALNT16, GATA2, GATA6, GBE1, GCDH, GCH1, GCHFR, GDF1, GLIPR2, GNAI2, GNPTG, GPD2, GPM6A,
GPR157, GPR176, GPRC5B, GPSM1, GPX3, GSN, GSR, GYPC, H2BC12, HACD1, HBA1, HBEGF, HECTD3, HERC5, HIRA, HMGB1, HMOX1, HOMER2, HOXB8, HOXC10, HS3ST3B1, HSD17B6, HSD3B7, HTRA2, ICAM3,
IGDCC4, IGF2R, IGFBP2, IGFBP7, IL6R, ILDR2, INPP1, ITGA6, ITPR3, JAG2, KCNH2, KCNJ12, KHK, KIAA1671, KIF1A, KIF9, KLC3, KLF5, LAMC3, LANCL2, LARP1B, LGALS3, LHX2, LIN9, LINGO1,
LONRF3, LOXL1, LOXL1-AS1, LOXL3, LRFN4, LRP10, LRP11, LRRC34, LSR, LTBP1, LYPD6B, MAFF, MALAT1, MAP1LC3C, MAP3K6, MAP6D1, MAPK13, MARVELD1, MCOLN1, MCUB, MEF2C, METRNL, MFSD1, MICAL2, MIR663AHG,
MKNK2, MLLT3, MOB3B, MROH1, MROH6, MSRB1, MXI1, MYH10, MYLK, NAGPA, NAPA, NARF, NATD1, NBPF10, NEBL, NGEF, NHERF1, NKAIN1, NOA1, NUPR1, OSBPL10, PARP9, PCCB, PCDH8, PCOLCE2,
PCYT2, PDZRN3, PER2, PER3, PGF, PHF11, PHLDA2, PIK3AP1, PIM2, PIMREG, PITPNC1, PKIB, PLEKHF1, PLP2, PLSCR3, PLXND1, PMPCA, PNPLA6, PODXL2, POLR3G, POPDC3, POR, PPP2R2C, PRADC1, PRDM15,
PREX1, PRPF18, PRPH, PRR5, PRR7, PSMB10, PTP4A3, QTRT1, RAB9B, RASGEF1A, RBM47, RBP7, RFLNB, RGCC, RGS10, RGS20, RHBDF2, RHOBTB1, RILP, RIMBP3C, RMDN3, RNASET2, RNF125, RNF149, RNF157,
S100A16, S100A4, SAMD11, SAMD4A, SAPCD2, SDC3, SDF2L1, SEL1L3, SEMA7A, SEPTIN3, SERPINB6, SERPINB9, SERPINE2, SFXN3, SGTB, SH2D5, SH3GL3, SHISA2, SLC10A3, SLC12A2, SLC12A6, SLC12A7, SLC16A10, SLC16A6, SLC25A1,
SLC27A2, SLC27A6, SLC29A3, SLC2A1, SLC30A1, SLC30A3, SLC9B2, SLCO4A1, SNHG12, SNHG9, SOX7, SOX8, SPHK1, SPNS1, SSH3, STOX2, STS, STX6, SYNJ2, SYT13, SYTL1, SYTL5, TAC1, TBC1D30, TBX2,
TEKT2, TESK2, TGFB2, TKTL1, TM7SF2, TMCC3, TMEFF2, TMEM115, TMEM116, TMEM117, TMEM150A, TMEM52, TMEM80, TMT1B, TNS3, TOGARAM1, TOR1AIP1, TP53INP2, TRIM36, TRIM47, TRIM7, TRIM9, TRNP1, TSPAN4, TTC39A,
TUBB2A, TYMP, UBE2S, UBTD1, UNC93B1, UPP1, VASH2, VDR, VILL, WDR37, WDR47, WDR81, WIPF3, WIPI1, WSB2, ZBED8L, ZBTB8A, ZDHHC11, ZFR2, ZHX2, ZMYND11, ZNF296, ZNF423, ZNF688
